Organism: Homo sapiens
Source: Enrichr library Proteomics Drug Atlas 2023
Set type: proteins whose abundance changes after treatment with a compound
Resource: https://www.nature.com/articles/s41587-022-01539-0

Up-regulated or higher (140):
- ABCB1 (ATP binding cassette subfamily B member 1)
- ACTN1 (actinin alpha 1)
- ADAMTS7 (ADAM metallopeptidase with thrombospondin type 1 motif 7)
- AKAP6 (A-kinase anchoring protein 6)
- ALDOA (aldolase, fructose-bisphosphate A)
- ALPK3 (alpha kinase 3)
- ANO8 (anoctamin 8)
- ANXA1 (annexin A1)
- ANXA2 (annexin A2)
- ARHGDIB (Rho GDP dissociation inhibitor beta)
- ATG14 (autophagy related 14)
- BAG3 (BAG cochaperone 3)
- BBS9 (Bardet-Biedl syndrome 9)
- BNIP2 (BCL2 interacting protein 2)
- CALU (calumenin)
- CAPN6 (calpain 6)
- CAPZB (capping actin protein of muscle Z-line subunit beta)
- CASP10 (caspase 10)
- CCDC158 (coiled-coil domain containing 158)
- CCDC57 (coiled-coil domain containing 57)
- CD2BP2 (CD2 cytoplasmic tail binding protein 2)
- CDC26 (cell division cycle 26)
- CFL1 (cofilin 1)
- CSNK1G1 (casein kinase 1 gamma 1)
- CSTB (cystatin B)
- DDA1 (DET1 and DDB1 associated 1)
- DOCK3 (dedicator of cytokinesis 3)
- DYNLT3 (dynein light chain Tctex-type 3)
- EEF1D (eukaryotic translation elongation factor 1 delta)
- EIF4A2 (eukaryotic translation initiation factor 4A2)
- EIF5A (eukaryotic translation initiation factor 5A)
- EIF5A2 (eukaryotic translation initiation factor 5A2)
- ENO3 (enolase 3)
- EPDR1 (ependymin related 1)
- EYS (EGF-like photoreceptor maintenance factor)
- F2RL1 (F2R like trypsin receptor 1)
- FAT4 (FAT atypical cadherin 4)
- FAU (FAU ubiquitin like and ribosomal protein S30 fusion)
- FUBP1 (far upstream element binding protein 1)
- H1-2 (H1.2 linker histone, cluster member)
- H1-5 (H1.5 linker histone, cluster member)
- H3C1 (H3 clustered histone 1)
- HMGA1 (high mobility group AT-hook 1)
- HMGB1 (high mobility group box 1)
- HNRNPDL (heterogeneous nuclear ribonucleoprotein D like)
- HNRNPU (heterogeneous nuclear ribonucleoprotein U)
- HSBP1 (heat shock factor binding protein 1)
- HSPD1 (heat shock protein family D (Hsp60) member 1)
- HSPE1 (heat shock protein family E (Hsp10) member 1)
- IGBP1 (immunoglobulin binding protein 1)
- IGF1R (insulin like growth factor 1 receptor)
- JPT1 (Jupiter microtubule associated homolog 1)
- KHSRP (KH-type splicing regulatory protein)
- KMT2B (lysine methyltransferase 2B)
- LCP1 (lymphocyte cytosolic protein 1)
- LDHB (lactate dehydrogenase B)
- MAPRE3 (microtubule associated protein RP/EB family member 3)
- MCRIP1 (MAPK regulated corepressor interacting protein 1)
- METAP2 (methionyl aminopeptidase 2)
- MITD1 (microtubule interacting and trafficking domain containing 1)
- MT1X (metallothionein 1X)
- MTFR1 (mitochondrial fission regulator 1)
- NAV2 (neuron navigator 2)
- NEK2 (NIMA related kinase 2)
- NEK4 (NIMA related kinase 4)
- NOLC1 (nucleolar and coiled-body phosphoprotein 1)
- NSFL1C (NSFL1 cofactor)
- OSTF1 (osteoclast stimulating factor 1)
- PAICS (phosphoribosylaminoimidazole carboxylase and phosphoribosylaminoimidazolesuccinocarboxamide synthase)
- PARK7 (Parkinsonism associated deglycase)
- PDCD5 (programmed cell death 5)
- PEBP1 (phosphatidylethanolamine binding protein 1)
- PGD (phosphogluconate dehydrogenase)
- PGK1 (phosphoglycerate kinase 1)
- PIP (prolactin induced protein)
- PKM (pyruvate kinase M1/2)
- PPP1R2B (PPP1R2 family member B)
- PRDX1 (peroxiredoxin 1)
- PREX1 (phosphatidylinositol-3,4,5-trisphosphate dependent Rac exchange factor 1)
- PRR3 (proline rich 3)
- PRR5 (proline rich 5)
- PSME1 (proteasome activator subunit 1)
- R3HDM4 (R3H domain containing 4)
- RCN1 (reticulocalbin 1)
- RPL12 (ribosomal protein L12)
- RPL13A (ribosomal protein L13a)
- RPL17 (ribosomal protein L17)
- RPL18A (ribosomal protein L18a)
- RPL23A (ribosomal protein L23a)
- RPL26L1 (ribosomal protein L26 like 1)
- RPL28 (ribosomal protein L28)
- RPL35 (ribosomal protein L35)
- RPL36AL (ribosomal protein L36a like)
- RPL37 (ribosomal protein L37)
- RPL3L (ribosomal protein L3 like)
- RPL7A (ribosomal protein L7a)
- RPLP2 (ribosomal protein lateral stalk subunit P2)
- RPS14 (ribosomal protein S14)
- RPS17 (ribosomal protein S17)
- RPS18 (ribosomal protein S18)
- RPS19 (ribosomal protein S19)
- RPS20 (ribosomal protein S20)
- RPS25 (ribosomal protein S25)
- RPS26 (ribosomal protein S26)
- RPS3 (ribosomal protein S3)
- RWDD1 (RWD domain containing 1)
- S100A14 (S100 calcium binding protein A14)
- S100A2 (S100 calcium binding protein A2)
- S100A6 (S100 calcium binding protein A6)
- SBSN (suprabasin)
- SELENOW (selenoprotein W)
- SKA3 (spindle and kinetochore associated complex subunit 3)
- SOD1 (superoxide dismutase 1)
- SPOPL (speckle type BTB/POZ protein like)
- STMN1 (stathmin 1)
- STMN2 (stathmin 2)
- TBCA (tubulin folding cofactor A)
- TIMM13 (translocase of inner mitochondrial membrane 13)
- TPI1 (triosephosphate isomerase 1)
- TPM1 (tropomyosin 1)
- TPM2 (tropomyosin 2)
- TPM3 (tropomyosin 3)
- TPM4 (tropomyosin 4)
- TSSC4 (tumor suppressing subtransferable candidate 4)
- TTLL4 (tubulin tyrosine ligase like 4)
- TUBB1 (tubulin beta 1 class VI)
- TUBB3 (tubulin beta 3 class III)
- UBA6 (ubiquitin like modifier activating enzyme 6)
- UBQLN4 (ubiquilin 4)
- VAV1 (vav guanine nucleotide exchange factor 1)
- VIM (vimentin)
- WIZ (WIZ zinc finger)
- WTAP (WT1 associated protein)
- YWHAZ (tyrosine 3-monooxygenase/tryptophan 5-monooxygenase activation protein zeta)
- ZDHHC8 (zDHHC palmitoyltransferase 8)
- ZNF428 (zinc finger protein 428)
- ZNF627 (zinc finger protein 627)
- ZNF652 (zinc finger protein 652)
- ZWINT (ZW10 interacting kinetochore protein)
- ZYX (zyxin)

Down-regulated or lower (148):
- RASGRP2 (RAS guanyl releasing protein 2)
- CIC (capicua transcriptional repressor)
- MRAS (muscle RAS oncogene homolog)
- CENPT (centromere protein T)
- NECAB3 (N-terminal EF-hand calcium binding protein 3)
- NRIP1 (nuclear receptor interacting protein 1)
- MPDU1 (mannose-P-dolichol utilization defect 1)
- AGAP2 (ArfGAP with GTPase domain, ankyrin repeat and PH domain 2)
- ZNF524 (zinc finger protein 524)
- DCLRE1C (DNA cross-link repair 1C)
- OPA3 (outer mitochondrial membrane lipid metabolism regulator OPA3)
- HFE (homeostatic iron regulator)
- LIX1L (limb and CNS expressed 1 like)
- ERG28 (ergosterol biosynthesis 28 homolog)
- PMS1 (PMS1 homolog 1, mismatch repair system component)
- MTARC2 (mitochondrial amidoxime reducing component 2)
- ZNF449 (zinc finger protein 449)
- DUSP5 (dual specificity phosphatase 5)
- FAT2 (FAT atypical cadherin 2)
- SCD (stearoyl-CoA desaturase)
- HIVEP2 (HIVEP zinc finger 2)
- HOXA7 (homeobox A7)
- SHPRH (SNF2 histone linker PHD RING helicase)
- ZNF394 (zinc finger protein 394)
- SCNN1A (sodium channel epithelial 1 subunit alpha)
- CCAR2 (cell cycle and apoptosis regulator 2)
- SERPINB8 (serpin family B member 8)
- LRFN4 (leucine rich repeat and fibronectin type III domain containing 4)
- NAPEPLD (N-acyl phosphatidylethanolamine phospholipase D)
- DHRS3 (dehydrogenase/reductase 3)
- C5 (complement C5)
- ZNF584 (zinc finger protein 584)
- ZNF341 (zinc finger protein 341)
- ORC3 (origin recognition complex subunit 3)
- FLNB (filamin B)
- CCNDBP1 (cyclin D1 binding protein 1)
- MOSPD3 (motile sperm domain containing 3)
- MINDY2 (MINDY lysine 48 deubiquitinase 2)
- CCDC110 (coiled-coil domain containing 110)
- VCF1 (VCP nuclear cofactor family member 1)
- SRRD (SRR1 domain containing)
- SLC30A3 (solute carrier family 30 member 3)
- KIF18B (kinesin family member 18B)
- CLK4 (CDC like kinase 4)
- ZBTB44 (zinc finger and BTB domain containing 44)
- SPIN4 (spindlin family member 4)
- ALDH1A3 (aldehyde dehydrogenase 1 family member A3)
- BCOR (BCL6 corepressor)
- PTTG1IP (PTTG1 interacting protein)
- ARHGEF4 (Rho guanine nucleotide exchange factor 4)
- VMA21 (vacuolar ATPase assembly factor VMA21)
- TPST2 (tyrosylprotein sulfotransferase 2)
- USP48 (ubiquitin specific peptidase 48)
- HSPA8 (heat shock protein family A (Hsp70) member 8)
- ABHD13 (abhydrolase domain containing 13)
- MINDY4 (MINDY lysine 48 deubiquitinase 4)
- MYT1 (myelin transcription factor 1)
- SH3RF2 (SH3 domain containing ring finger 2)
- PARPBP (PARP1 binding protein)
- BMP8A (bone morphogenetic protein 8a)
- BCDIN3D (BCDIN3 domain containing RNA methyltransferase)
- RAB6D (RAB6D, member RAS oncogene family)
- NABP1 (nucleic acid binding protein 1)
- CD63 (CD63 molecule)
- BCLAF3 (BCLAF1 and THRAP3 family member 3)
- NAGPA (N-acetylglucosamine-1-phosphodiester alpha-N-acetylglucosaminidase)
- RAP1B (RAP1B, member of RAS oncogene family)
- RBM4B (RNA binding motif protein 4B)
- ZNF410 (zinc finger protein 410)
- DNAH9 (dynein axonemal heavy chain 9)
- NPHP1 (nephrocystin 1)
- SLC30A7 (solute carrier family 30 member 7)
- METTL25 (methyltransferase like 25)
- NKD2 (NKD inhibitor of Wnt signaling pathway 2)
- CHST15 (carbohydrate sulfotransferase 15)
- ZRSR2 (zinc finger CCCH-type, RNA binding motif and serine/arginine rich 2)
- HAS3 (hyaluronan synthase 3)
- SKIL (SKI like proto-oncogene)
- CAMKMT (calmodulin-lysine N-methyltransferase)
- SLC45A4 (solute carrier family 45 member 4)
- ORMDL1 (ORMDL sphingolipid biosynthesis regulator 1)
- FRMPD3 (FERM and PDZ domain containing 3)
- EPOP (elongin BC and polycomb repressive complex 2 associated protein)
- FBXO34 (F-box protein 34)
- ZNF275 (zinc finger protein 275)
- SRD5A3 (steroid 5 alpha-reductase 3)
- KCNN4 (potassium calcium-activated channel subfamily N member 4)
- SAXO6 (stabilizer of axonemal microtubules 6)
- PLA2G15 (phospholipase A2 group XV)
- ZCCHC24 (zinc finger CCHC-type containing 24)
- TRMT2B (tRNA methyltransferase 2B)
- DYSF (dysferlin)
- EXT1 (exostosin glycosyltransferase 1)
- RNF185 (ring finger protein 185)
- GPBP1L1 (GC-rich promoter binding protein 1 like 1)
- ANKRD13B (ankyrin repeat domain 13B)
- JUN (Jun proto-oncogene, AP-1 transcription factor subunit)
- CYP4V2 (cytochrome P450 family 4 subfamily V member 2)
- ZNF407 (zinc finger protein 407)
- RESF1 (retroelement silencing factor 1)
- SLC11A2 (solute carrier family 11 member 2)
- IRAK2 (interleukin 1 receptor associated kinase 2)
- ZKSCAN4 (zinc finger with KRAB and SCAN domains 4)
- ZSWIM9 (zinc finger SWIM-type containing 9)
- KLHL2 (kelch like family member 2)
- ATMIN (ATM interactor)
- SP140 (SP140 nuclear body protein)
- UPP1 (uridine phosphorylase 1)
- KIAA0753 (KIAA0753)
- PRF1 (perforin 1)
- BFAR (bifunctional apoptosis regulator)
- PIGW (phosphatidylinositol glycan anchor biosynthesis class W)
- TRIB3 (tribbles pseudokinase 3)
- ERICH1 (glutamate rich 1)
- STK17B (serine/threonine kinase 17b)
- SLC25A38 (solute carrier family 25 member 38)
- GJC1 (gap junction protein gamma 1)
- TBX3 (T-box transcription factor 3)
- UBL3 (ubiquitin like 3)
- SGCB (sarcoglycan beta)
- EPB41L1 (erythrocyte membrane protein band 4.1 like 1)
- PHF1 (PHD finger protein 1)
- SIPA1L2 (signal induced proliferation associated 1 like 2)
- ZNF354A (zinc finger protein 354A)
- KCNK1 (potassium two pore domain channel subfamily K member 1)
- IFITM3 (interferon induced transmembrane protein 3)
- LTBP3 (latent transforming growth factor beta binding protein 3)
- TBC1D25 (TBC1 domain family member 25)
- SLC30A6 (solute carrier family 30 member 6)
- PLD1 (phospholipase D1)
- TTYH3 (tweety family member 3)
- ARL4C (ARF like GTPase 4C)
- DUOX1 (dual oxidase 1)
- SLC16A6 (solute carrier family 16 member 6)
- GRAMD2B (GRAM domain containing 2B)
- GORASP1 (golgi reassembly stacking protein 1)
- IFIH1 (interferon induced with helicase C domain 1)
- MCOLN2 (mucolipin TRP cation channel 2)
- TMEM208 (transmembrane protein 208)
- NEIL1 (nei like DNA glycosylase 1)
- SOX13 (SRY-box transcription factor 13)
- CKM (creatine kinase, M-type)
- RAD51B (RAD51 paralog B)
- ST6GALNAC4 (ST6 N-acetylgalactosaminide alpha-2,6-sialyltransferase 4)
- ZNF114 (zinc finger protein 114)
- SPCS1 (signal peptidase complex subunit 1)
- KIAA0586 (KIAA0586)
- BRD3 (bromodomain containing 3)

Gene set: Ramelteon
